Organism: Homo sapiens
Source: Enrichr library HDSigDB Human 2021
Set type: gene signatures collected for Huntington's disease research
Resource: https://www.hdinhd.org/

Genes (185):
ABCA5, ABI1, ACADM, ACP1, ADAM15, ADD3, ADGRB2, ADGRL3, AFTPH, AGFG1, AGRN, ANK2, ANK3, ANKS1B, ANXA7, AP2A1, AP3S1, APBA2, APLP2, ARHGAP39, ARHGEF40, ARHGEF7, ASPH, ATG13, ATP1B3,
ATXN2, BABAM2, BCAS3, BIN1, CACNA1A, CADM1, CADPS, CAMK2G, CAPZB, CARMIL3, CARS2, CD47, CDC42BPA, CHD5, CHL1, CHPT1, CIRBP, CLTA, CLTB, CSF1R, CSNK1D, CUTC, DCLK2, DLG1, DMAC2,
DOCK10, DPF2, DST, DYNC1I2, DYRK4, EFNA3, EHBP1, EPB41L3, ETHE1, EXOC7, FAM228A, FEZ2, FGFR1OP2, FGGY, FHL1, FLOT2, FMNL1, FMNL2, FRMD4A, G3BP2, GATAD2A, GIT1, GOLGA4, GPATCH4, GPR85,
GRIN1, GSN, GYG1, HDAC6, HM13, HNRNPM, IFFO1, IFT22, IFT38, INF2, INTS10, KIDINS220, KIF1A, KIF2A, KLC1, KTN1, LIMCH1, LSM14B, MACROD1, MADD, MAGI2, MAP4, MAP4K4, MAPT, MARK2,
MARK3, MAX, MBNL2, MEAF6, MEF2C, MELTF, METTL2A, METTL2B, MFF, MFSD6, MINK1, MMAB, MRPL55, MXRA7, MYO6, NCAM1, NDRG2, NF2, NRCAM, NTPCR, NUMA1, OMA1, OS9, PACS2, PACSIN2,
PALM, PAM, PARP6, PEX19, PEX5, PFKFB3, PICALM, PIN4, PKP4, PLA2G6, PLCB2, PLEKHA5, PLS3, PPP1R21, PPP5C, PPP6R2, PRMT2, PTPRD, PTPRF, PTPRM, RAB11FIP3, RAP1GDS1, RBM3, REEP6, RNASET2,
RNF114, RNF14, RNH1, RNPS1, RPN2, RPS6KB2, SBF1, SCARB1, SCRIB, SFT2D1, SGCE, SH3GLB1, SIPA1L1, SMAD2, SMARCA4, SORBS1, SPAG9, SPTAN1, ST7L, STAU1, STX16, STXBP1, SUPT20H, SYNE1, TATDN1,
TJP1, TMEM129, TMEM63B, TPM3, TSLIG1, UBXN11, ZFAS1, ZFYVE19, ZFYVE21, ZNF207

Gene set: Differentially Spliced Genes Between Autism Samples And Controls PMID21614001
Study: PMID:21614001
